Organism: Homo sapiens
Source: Harmonizome dataset CMAP Signatures of Differentially Expressed Genes for Small Molecules
Set type: small molecule perturbation
Association: gene-small molecule associations by differential expression of gene following small molecule perturbation
Measurement: gene expression by microarray

Increased expression (99):
ACAN, ACRV1, ADAM29, ADAMTS7, ADGRB2, ASMT, ATN1, BCL2L10, BMP1, C3, C4BPA, CD1A, CD5, CD79B, CDIP1, CLGN, CSF1, CUL7, CXCL6, CXCR4, CYLD, CYP1A1, CYP1B1, CYP2C9, CYP3A5,
DCLK2, DENND5B, DES, DGCR8, DPYSL4, DUSP1, ELAC2, ESR1, FUT9, FZR1, GOLGA8A, GPR135, GSN, ICOSLG, IDI2-AS1, IFFO1, IGLJ3, KCNH2, KCNN2, LAMC2, LARP4B, LMTK1, LRRC75B, LTBP4, MBD2,
MNMIP1, MTMR8, NOTCH4, NOVA2, NRTN, NUDT18, PAICS, PFKFB2, PGLYRP4, PPP2R3A, PPP5C, PRB1, PRTN3, PTPN11, RND1, RPS6KA6, RXRB, SARM1, SEMA4G, SIPA1, SLC9A7, SMAD1, SORBS3, SPOCK2, SPRY4,
TAPBP, TBL2, TBX5, TENM4, TIMP3, TNFAIP3, TNFRSF25, TNNT2, TOP3B, TPSB2, TPSG1, TRAFD1, TRIM3, TTC38, UBE3A, UCP1, UPK3A, VCL, VIPR1, WIPF1, ZEB1, ZFP64, ZNF280A, ZNF695

Decreased expression (99):
- ABI3BP (ABI family member 3 binding protein)
- ART1 (ADP-ribosyltransferase 1)
- BAHCC1 (BAH domain and coiled-coil containing 1)
- BGLAP (bone gamma-carboxyglutamate protein)
- BMP10 (bone morphogenetic protein 10)
- C3orf18 (chromosome 3 open reading frame 18)
- C5AR2 (complement C5a receptor 2)
- CACNA2D2 (calcium voltage-gated channel auxiliary subunit alpha2delta 2)
- CAVIN1 (caveolae associated protein 1)
- CCRL2 (C-C motif chemokine receptor like 2)
- CD34 (CD34 molecule)
- CD79A (CD79a molecule)
- CFAP45 (cilia and flagella associated protein 45)
- CHKB (choline kinase beta)
- CHRM3 (cholinergic receptor muscarinic 3)
- CHRNA9 (cholinergic receptor nicotinic alpha 9 subunit)
- CLDN15 (claudin 15)
- CLSPN (claspin)
- CORO7 (coronin 7)
- CPA4 (carboxypeptidase A4)
- CRIP1 (cysteine rich protein 1)
- CRYGC (crystallin gamma C)
- DNAAF11 (dynein axonemal assembly factor 11)
- DNMT3A (DNA methyltransferase 3 alpha)
- DUSP9 (dual specificity phosphatase 9)
- ERCC2 (ERCC excision repair 2, TFIIH core complex helicase subunit)
- FLJ11710
- GABRB2 (gamma-aminobutyric acid type A receptor subunit beta2)
- GMPR (guanosine monophosphate reductase)
- GNL3LP1 (G protein nucleolar 3 like pseudogene 1)
- H3C6 (H3 clustered histone 6)
- H4C4 (H4 clustered histone 4)
- H4C6 (H4 clustered histone 6)
- HAAO (3-hydroxyanthranilate 3,4-dioxygenase)
- HAO2 (hydroxyacid oxidase 2)
- HERC3 (HECT and RLD domain containing E3 ubiquitin protein ligase 3)
- HOXC8 (homeobox C8)
- IFNA14 (interferon alpha 14)
- IL22 (interleukin 22)
- IQCC (IQ motif containing C)
- ITGA3 (integrin subunit alpha 3)
- ITIH2 (inter-alpha-trypsin inhibitor heavy chain 2)
- KANSL1L (KAT8 regulatory NSL complex subunit 1 like)
- KLHL21 (kelch like family member 21)
- LENEP (lens epithelial protein)
- LINC01587 (long independently transcribed non-coding RNA 1587)
- LTBP2 (latent transforming growth factor beta binding protein 2)
- LTC4S (leukotriene C4 synthase)
- MACF1 (microtubule actin crosslinking factor 1)
- MADCAM1 (mucosal vascular addressin cell adhesion molecule 1)
- MMP3 (matrix metallopeptidase 3)
- NDUFAF5 (NADH:ubiquinone oxidoreductase complex assembly factor 5)
- NLGN1 (neuroligin 1)
- NME5 (NME/NM23 family member 5)
- NPIPB15 (nuclear pore complex interacting protein family member B15)
- OR2F1 (olfactory receptor family 2 subfamily F member 1)
- PIM1 (Pim-1 proto-oncogene, serine/threonine kinase)
- PLA2G3 (phospholipase A2 group III)
- PMCHL1 (pro-melanin concentrating hormone like 1 (pseudogene))
- PRRG4 (proline rich and Gla domain 4)
- QPCTL (glutaminyl-peptide cyclotransferase like)
- RAB40AL (RAB40A like)
- RAB40C (RAB40C, member RAS oncogene family)
- RAPSN (receptor associated protein of the synapse)
- RASSF8 (Ras association domain family member 8)
- RFXAP (regulatory factor X associated protein)
- RGCC (regulator of cell cycle)
- RHBDD3 (rhomboid domain containing 3)
- RNF126P1 (ring finger protein 126 pseudogene 1)
- RNF19A (ring finger protein 19A, RBR E3 ubiquitin protein ligase)
- ROBO3 (roundabout guidance receptor 3)
- RPL10L (ribosomal protein L10 like)
- SEMA4D (semaphorin 4D)
- SGCG (sarcoglycan gamma)
- SKI (SKI proto-oncogene)
- SLC34A2 (solute carrier family 34 member 2)
- SLC66A1 (solute carrier family 66 member 1)
- SPRR1B (small proline rich protein 1B)
- STAB2 (stabilin 2)
- STAG3 (STAG3 cohesin complex component)
- SUPT5H (SPT5 homolog, DSIF elongation factor subunit)
- TAOK1 (TAO kinase 1)
- TCTN1 (tectonic family member 1)
- TEX15 (testis expressed 15, meiosis and synapsis associated)
- TFF2 (trefoil factor 2)
- TGFBR1 (transforming growth factor beta receptor 1)
- TM6SF1 (transmembrane 6 superfamily member 1)
- TMEM158 (transmembrane protein 158)
- TRIM21 (tripartite motif containing 21)
- TRIM36 (tripartite motif containing 36)
- TRMT9B (tRNA methyltransferase 9B (putative))
- TRPM4 (transient receptor potential cation channel subfamily M member 4)
- VIM (vimentin)
- WNT10B (Wnt family member 10B)
- YIF1B (Yip1 interacting factor homolog B, membrane trafficking protein)
- ZNF571 (zinc finger protein 571)
- ZNF747 (zinc finger protein 747)
- ZNF770 (zinc finger protein 770)
- ZNF804A (zinc finger protein 804A)

Gene set: leflunomide-6102
